Organism: Homo sapiens
Source: Enrichr library LINCS L1000 Chem Pert
Set type: genes differentially expressed after treatment with a drug or compound
Resource: https://clue.io/

Up-regulated or higher (120):
CCDC25, MELK, CNTN1, ADGRB1, CNOT8, ANGPT1, CENPC, HSPH1, AKAP13, CDHR1, CD80, JUN, CRISP3, STIMATE, DVL1, PRKAG2, CLPP, SIKE1, NREP, TMEM97, RITA1, RBM15B, FNBP1, CRTC3, ADRA2A,
C5, CELSR3, ATG4B, BAHD1, CDC14B, VEGFD, CHAF1B, ACTN4, DDB2, ALDH6A1, C2CD5, SLC30A10, MIF, MAPKAPK5-AS1, CRY2, CALM1, S100A13, CCL25, SPINK2, DTL, CDKL1, ACTN2, HNRNPH2, ASRGL1, CD55,
ATP2B2, KLHL21, ATAD2, CHRNA1, UBE3B, RRP8, CALML4, COPS7A, CNGB3, DNTTIP2, COL11A2, OGG1, PHGDH, AKAP9, ENSA, CASP10, EPN2, SMG7-AS1, AGBL2, GUSBP11, SLC35F6, ASIC2, RETREG2, RPL18, CD81,
CAPRIN2, AMZ2, OSER1, NKAPD1, IFI44L, GDI2, AKAP8L, CXCL5, MPC2, ALMS1, PGRMC1, CLEC4A, ERG, ENPP1, TPI1, ANKS1A, ACO2, COQ8A, TMCO1, AAK1, CORT, BSPRY, DICER1, AURKA, GRID2,
ZNF586, POLG2, STX1A, CIB2, EML3, FLAD1, TCF7, AGPAT5, IKBKE, HSP90B1, KNG1, PLXNA1, CCL27, ACTB, CCL4, ERLIN1, MNAT1, DECR1, GAPDH, OLFML2B

Down-regulated or lower (43):
KLK13 GTF3C2 KCNJ3 PRAMEF11 SNHG20 CTSE PRPF18 GNA11 PRAMEF12 ZNF10 HRH3 KRT85 ECPAS ENDOU KRT19P2 KCNA2 IKBKE COL4A3 IGFALS HSPG2 PRR5 IFT74 DNMT1 PRR16 IFNA14
ARHGAP22 ACAA2 COMMD8 ABCC5 COPZ1 BNIP3 ZNF629 L1CAM CLTB ATXN2L STK38 CDC42EP4 TCF20 EED CAPG ARHGAP19 MFNG ATP2B2

Gene list: CPC019 VCAP 6H-geldanamycin-10.0
